IGLON5
Homo sapiens, Enrichr library LINCS L1000 CRISPR KO Consensus Sigs

Set type: genes differentially expressed after knockdown, knockout, mutation or overexpression of the named gene
Resource: https://maayanlab.cloud/sigcom-lincs/#/Download

Up-regulated or higher (241):
ABCG2, ABHD4, ADAM10, AGTPBP1, AHNAK2, AKAP12, AKIRIN1, ALDH3B1, ALDH5A1, ALOX5, ALOX5AP, ANKRD6, ANXA1, ANXA2, ANXA3, AOPEP, AP1S1, AQP3, ASAP1, ASNS, ATF3, ATF4, ATP6V1D, BAG3, BAX,
BCAS1, BID, BIK, C5AR1, C7, CARMIL1, CAST, CAV2, CD55, CDKN1A, CEACAM6, CES1, CFD, CHST15, CLIC3, CLIP4, CLTB, CNN1, COBL, CRISP3, CRISPLD2, CRNN, CRYAB, CSTA, CSTB,
CTSS, CXCL2, CXCL5, CXCL8, CYP4B1, DCBLD2, DDX21, DES, DHRS2, DHRS9, DKK1, DKK3, ECM1, EEF1A2, EGR1, EGR2, EIF5, ELF3, EMP1, EZR, F3, FAM107A, FGF13, FHL1, FHL2,
FILIP1L, FLRT3, FN1, FOLR1, FOSB, FOSL2, GABARAPL1, GATA6, GDI2, GPRC5A, GPX2, HBEGF, HLA-DQA1, HMOX1, HOMER1, HSP90AA1, HSPA1A, HSPB8, HSPD1, HSPH1, IFI27, IL1RN, IL6ST, INAVA, KCNJ16,
KLF4, KLK10, KRT13, KRT18, KRT19, KYNU, LAMA2, LAMC2, LCN2, LGALS3, LMCD1, LY6D, LYPD1, MAL, MALT1, MAMLD1, MAP1LC3B, MATN2, MCL1, ME2, MFSD1, MGP, MT1X, MUC5AC, MVP,
MX1, MYO5A, MYOF, NAMPT, NCAM1, NCF2, NDRG4, NEBL, NLRP2, NMI, NOLC1, NOP16, NT5C2, OPHN1, OSBPL9, PAPSS2, PDZK1IP1, PEG3, PFKFB3, PFKP, PHLDA1, PI3, PLAUR, PLBD1, PMAIP1,
PMEPA1, PNMA2, PPP1R15A, PPP1R3C, PRNP, PROM1, PRSS23, PSAP, PSCA, PUDP, QPCT, RAB11FIP1, RARRES1, RBMS1, RELB, RETREG1, RHCG, RIPK4, RNASET2, RND3, RNF128, RRAD, S100A10, S100A11, S100A12,
S100A8, S100A9, S100P, SAMD9, SCEL, SCNN1A, SEMA3C, SERPINA1, SERPINB1, SGK1, SHTN1, SIK1, SINHCAF, SLC29A3, SLC2A1, SLC2A3, SLC6A14, SLC7A7, SLPI, SMC1A, SPRR3, SQSTM1, STAR, STAT6, STC1,
STC2, STX7, SVIL, SYNGR3, TACSTD2, TARBP1, TCN1, TFPI2, TGFA, TGFB2, THBD, TIGAR, TLR4, TM4SF1, TMEM243, TMPRSS11E, TNFAIP3, TNNC1, TPD52L1, TPM4, TREM1, TRIM16, TSPAN1, TSPAN8, UCHL1,
UPK3B, UPP1, VAMP8, VAT1, VCAN, VLDLR, VNN1, WIF1, WWC1, YPEL5, YWHAZ, ZBED2, ZMAT3, ZNF185, ZNF394, ZYX

Down-regulated or lower (242):
ABCB6, ACSL1, ADAMDEC1, ADGRL4, ADH1C, AGPAT5, AKR7A2, AKR7A3, ANGEL2, ANPEP, APMAP, ATP1B1, ATP8A1, BIRC5, BNIP3, CALML5, CAMKK2, CCDC92, CCL13, CCL8, CCNB2, CCNF, CD209, CD69, CDC20,
CDC25B, CDKN3, CEBPA, CHI3L1, CHP2, CIT, CLGN, COMP, CP, CPM, CRIP2, CRLF1, CXCL10, CXCL11, CXCL14, CXCL9, DCK, DCXR, DDAH1, DDX3Y, DEGS1, DEK, DGKZ, DNAAF2, DNAJA3,
DNMT1, DPP4, DSC1, DUSP2, DUT, ECI2, EDRF1, EIF1AY, ELOVL5, EMID1, EML3, ENG, ENPP1, ENPP2, ERI2, FADS2, FAM117A, FAM3C, FANCG, FAP, FASN, FASTKD3, FBXO11, FEN1, FKBP11,
FLG, FOXM1, GBE1, GCG, GCNT1, GGH, GNA11, GOLM1, GPAA1, GREM1, GREM2, GTSE1, GUSB, HADH, HAUS3, HINT1, HLA-DPB1, HLTF, HMG20B, HMGB3, HMGN5, HPGDS, ICMT, IDO1, IGFBP1,
IKZF1, IMPA2, INSIG1, IPO9, IQGAP2, JCHAIN, KDM5D, KIF20A, KRT14, LBR, LDOC1, LEPR, LIG1, LMNB2, LOX, LPAR1, LRFN4, LRIG1, LRRC15, MACROD1, MAD2L1, MARCKSL1, MBIP, MELK, MEN1,
MEST, MINPP1, MIOS, MMP1, MRTFB, NAA40, NAT1, NDUFB6, NEK2, NELFB, NOTCH1, NSD2, NSL1, NSMF, NUDCD3, NUP210, NVL, P4HTM, PCK1, PDE2A, PDGFRA, PDIA4, PIGR, PLIN1, PLK1,
PLOD2, PLXNC1, POLE2, POLR2L, PPA2, PPP1R14B, PPP3CA, PRC1, PRDX2, PRDX4, PRIM1, PRPF4, PRUNE1, PSIP1, PTTG1, PTX3, PXMP2, RBM3, REG3A, RMI1, RNASE1, RPA3, RPS4Y1, RPS5, RRAGA,
RTN3, RUNX3, RXRA, SCGB1D2, SCGB2A1, SCGB2A2, SDC1, SEC24D, SELENOP, SERPINE2, SERPINI1, SI, SKP2, SLAMF7, SLC16A1, SLC2A4RG, SLC37A4, SLC39A8, SLC4A4, SMAD1, SNAI2, SPEN, SPON2, SPRY1, STAP1,
SUV39H1, SUZ12, TACC3, TBL1X, TFF3, TGFB1, TGFB1I1, THAP12, THY1, TIMM22, TK1, TMEM106C, TMEM123, TMEM14B, TMEM158, TMEM165, TMEM38B, TMSB15A, TMX1, TNC, TNFAIP6, TOX3, TRAPPC4, TRIB2, TSPAN12,
TUBG1, TWIST1, UGT2B17, UNG, UQCRQ, USP7, USP9Y, VCAM1, VKORC1, VPS13A, VTCN1, WDR7, XPO6, XYLT1, ZBTB18, ZDHHC6, ZEB1
